Gene set: BRD-A36630025_-666_HEPG2_6.0_h_0.35_um
Species: Homo sapiens
Database: Harmonizome dataset LINCS L1000 CMAP Signatures of Differentially Expressed Genes for Small Molecules
Set type: small molecule perturbation
Association: gene-small molecule associations by differential expression of gene following small molecule perturbation
Measurement: gene expression by L1000 assay

Increased expression (100):
1060P11.3, ADA2, ADM, ADO, ANGPTL2, AQP1, ARL4C, ARMCX2, ASPN, ATF3, BEX4, BHLHE41, BTG2, CADM1, CD74, CD9, CD93, CDC42EP3, CDH1, CHI3L1, CILP, CLEC2B, COL11A1, COL6A1, COL6A2,
COXFA4L2, CRABP2, DDIT4, DEFB1, DEPP1, DERL1, DUSP14, EFNB2, EGLN3, EMP1, ENPP4, FASTKD5, FLT1, FZD6, GADD45A, GADD45B, GEM, GPNMB, HES1, HLA-DQA1, HOXA5, IGFBP5, JCHAIN, KRT14, KRT17,
KRT19, KRT5, KRT6A, LAPTM5, LUM, LY96, NDRG1, NIBAN1, NLRP2, OLFML2A, PCK1, PDGFRA, PECAM1, PLAU, PLVAP, PLXNB2, PMAIP1, PPL, PPP1R3C, PTGER4, RAB25, S100A2, S100A8, SCGB2A1, SCN3A,
SCPEP1, SEMA3C, SERPINI1, SH3BGRL, SH3YL1, SLC5A3, SNAI2, SOX9, SPINT2, ST14, STC1, STC2, TACSTD2, THBS2, TIGAR, TMSB15A, TNFSF10, TRIB2, TRIM2, TXNIP, VEGFA, VTCN1, XIST, ZFPM2, ZNF264

Decreased expression (87):
- ADGRG2 (adhesion G protein-coupled receptor G2)
- ADGRG6 (adhesion G protein-coupled receptor G6)
- AGTR1 (angiotensin II receptor type 1)
- AHSG (alpha 2-HS glycoprotein)
- AKR1B10 (aldo-keto reductase family 1 member B10)
- AKR1C1 (aldo-keto reductase family 1 member C1)
- AKR1C2 (aldo-keto reductase family 1 member C2)
- AKR1C3 (aldo-keto reductase family 1 member C3)
- ALDH1A1 (aldehyde dehydrogenase 1 family member A1)
- AMD1 (adenosylmethionine decarboxylase 1)
- APOA2 (apolipoprotein A2)
- AURKA (aurora kinase A)
- BEX1 (brain expressed X-linked 1)
- CCNA2 (cyclin A2)
- CDH2 (cadherin 2)
- CDK19 (cyclin dependent kinase 19)
- CDK7 (cyclin dependent kinase 7)
- CEACAM5 (CEA cell adhesion molecule 5)
- CKS2 (CDC28 protein kinase regulatory subunit 2)
- CPS1 (carbamoyl-phosphate synthase 1)
- CYP24A1 (cytochrome P450 family 24 subfamily A member 1)
- DDX10 (DEAD-box helicase 10)
- DIMT1 (DIM1 rRNA methyltransferase and ribosome maturation factor)
- DKK1 (dickkopf Wnt signaling pathway inhibitor 1)
- ECPAS (Ecm29 proteasome adaptor and scaffold)
- EIF1AY (eukaryotic translation initiation factor 1A Y-linked)
- ELOVL2 (ELOVL fatty acid elongase 2)
- FGB (fibrinogen beta chain)
- FGF13 (fibroblast growth factor 13)
- FGG (fibrinogen gamma chain)
- FOLR1 (folate receptor alpha)
- GMDS (GDP-mannose 4,6-dehydratase)
- GSPT1 (G1 to S phase transition 1)
- HSPA8 (heat shock protein family A (Hsp70) member 8)
- IGHM (immunoglobulin heavy constant mu)
- JMJD6 (jumonji domain containing 6, arginine demethylase and lysine hydroxylase)
- KPNB1 (karyopherin subunit beta 1)
- LAMB1 (laminin subunit beta 1)
- LYRM4 (LYR motif containing 4)
- LYZ (lysozyme)
- MAPKAPK2 (MAPK activated protein kinase 2)
- MARCKSL1 (MARCKS like 1)
- MAST2 (microtubule associated serine/threonine kinase 2)
- MELK (maternal embryonic leucine zipper kinase)
- MNAT1 (MNAT1 component of CDK activating kinase)
- MRPS30 (mitochondrial ribosomal protein S30)
- MYC (MYC proto-oncogene, bHLH transcription factor)
- NAA38 (N-alpha-acetyltransferase 38, NatC auxiliary subunit)
- NR2F2 (nuclear receptor subfamily 2 group F member 2)
- OXTR (oxytocin receptor)
- PBK (PDZ binding kinase)
- PHACTR2 (phosphatase and actin regulator 2)
- PLK1 (polo like kinase 1)
- PNN (pinin, desmosome associated protein)
- POLE2 (DNA polymerase epsilon 2, accessory subunit)
- PRC1 (protein regulator of cytokinesis 1)
- PTPN12 (protein tyrosine phosphatase non-receptor type 12)
- QKI (QKI, KH domain containing RNA binding)
- RAP1GAP (RAP1 GTPase activating protein)
- RPS6KA3 (ribosomal protein S6 kinase A3)
- S100P (S100 calcium binding protein P)
- SELENBP1 (selenium binding protein 1)
- SLC7A11 (solute carrier family 7 member 11)
- SPTBN1 (spectrin beta, non-erythrocytic 1)
- SRC (SRC proto-oncogene, non-receptor tyrosine kinase)
- STOM (stomatin)
- SYNCRIP (synaptotagmin binding cytoplasmic RNA interacting protein)
- SYT1 (synaptotagmin 1)
- TBC1D4 (TBC1 domain family member 4)
- TBC1D8 (TBC1 domain family member 8)
- TCIM (transcriptional and immune response regulator)
- TCN1 (transcobalamin 1)
- TEX10 (testis expressed 10)
- TF (transferrin)
- TFF1 (trefoil factor 1)
- TFF3 (trefoil factor 3)
- TFPI (tissue factor pathway inhibitor)
- TGFBI (transforming growth factor beta induced)
- TGFBR2 (transforming growth factor beta receptor 2)
- TLE1 (TLE family member 1, transcriptional corepressor)
- TRIM14 (tripartite motif containing 14)
- TSPAN8 (tetraspanin 8)
- TXNRD1 (thioredoxin reductase 1)
- UBE3C (ubiquitin protein ligase E3C)
- USP7 (ubiquitin specific peptidase 7)
- ZFAND5 (zinc finger AN1-type containing 5)
- ZMYND8 (zinc finger MYND-type containing 8)
